# FGF14

Organism: Homo sapiens
Source: Harmonizome dataset LINCS L1000 CMAP CRISPR Knockout Consensus Signatures
Set type: gene perturbation
Association: gene-gene associations by differential expression of gene A following perturbation of gene B
Measurement: gene expression by L1000 assay

fibroblast growth factor 14. The protein encoded by this gene is a member of the fibroblast growth factor (FGF) family. FGF family members possess broad mitogenic and cell survival activities, and are involved in a variety of biological processes, including embryonic development, cell growth, morphogenesis, tissue repair, tumor growth and invasion. A mutation in this gene is associated with autosomal dominant cerebral ataxia. Alternatively spliced transcript variants have been found for this gene. [provided by RefSeq, Jul 2008] (NCBI Entrez Gene Database, 2259)

Increased expression (250):
LYZ, ARID4A, RGS10, LTF, ESR1, NUSAP1, MLF1, PROM1, S100A8, TXNDC9, ASRGL1, POLE2, LSM5, AKR7A2, PSRC1, MT1F, MAP2K6, SFRP1, NIPSNAP2, RAD23B, LXN, SLC25A15, IDH2, CSRP3, BIRC5,
JCHAIN, SERPINF1, LMNB1, IKZF1, CD4, SPA17, PRKACB, TNC, RARRES1, FBP1, PRKAR2B, MT1G, MYB, GGCT, MT1E, MT1HL1, FLOT2, NRGN, LGALS13, TADA2A, RFK, THYN1, CDC20, AMD1, HS2ST1,
CLDN3, CCNB2, SMARCD2, MAOB, GNAS, HMGB3, ABHD10, SATB2, PHYH, RMI1, PPP1CB, EFHD2, LGALS1, DSCC1, GINS2, CXCL14, CEP15, CNN1, SERPINB6, CDKN1B, PADI2, TSEN2, TRAF4, HPRT1, TPM2,
BLTP2, MMP9, SEPHS1, TRPS1, NEK2, ENO2, ITGB3BP, PPP1R2, GNG10, HAMP, PIK3R1, DPYD, TMEM231, PCLAF, BTBD1, MARCKSL1, NUDT11, LY86, DCXR, RNASET2, CD2, BRCA1, RBM3, SUCLG2, MCUB,
ATXN1, DEGS1, ELOVL6, GTPBP8, PLEKHF2, KYAT3, PTGS2, BUB3, CD48, RPIA, CCNA2, CROCCP2, CKAP2, HADHA, APIP, PRPF4, DLGAP5, ATP7B, ADAMDEC1, FST, CMPK1, DDHD2, SNCA, TRIM2, SRGN,
FOXJ1, PCYOX1L, SEMA3C, IGFBP2, NUP210, PSMB8, THOC7, C1orf174, HMG20B, MT1H, NCAPG2, COQ2, ANP32E, MAN1A2, METRN, ALDH1A3, VBP1, HACD1, CRYL1, HAUS4, SVIL, TMX4, MYBL1, RNF130, GOLGA8A,
SSX2IP, RNF138, SKP2, TRMT5, AGPAT5, H2AZ2, EVL, TBC1D4, SLC11A2, CENPF, VOPP1, TST, SIGIRR, KRCC1, HMGB1, MT1X, AKAP7, PRKCQ, PXMP2, NME5, PLGRKT, SLC44A4, MACROD1, SIVA1, ASH2L,
AURKA, ADORA2B, PLK1, CDC42, LTBP1, GLB1L2, CXCL1, ESD, GINS1, TUBA1A, ANO10, GAMT, APOC2, APOC1, CDC7, VANGL1, ASB13, EMILIN1, TMEM168, HMGN4, PHTF2, LAMP5, SLC25A13, PTTG1, IL2RG,
SKIC8, MYH11, GSDME, IFT57, SPCS3, RFC3, ACTG2, PTP4A2, CBY1, TFDP1, SPTSSA, PTDSS1, SLC25A24, ANGEL2, GALNT3, NPY, MICU2, MTCH2, P3H4, LY75, MS4A6A, RUVBL1, NUCKS1, UBAC1, HPF1,
KCNMB1, MTERF3, SEMA4C, NEBL, MSRB2, CLEC11A, COL6A3, C1orf115, ACAT1, FKTN, ENC1, ID1, RSBN1, EXOSC9, CDCA4, NAAA, MGAT2, NQO1, BCAS3, EDEM1, EOGT, TCEAL1, RAB40B, BIRC2, MMP7

Decreased expression (250):
ATF3, HSPB8, SPINK1, SERPINB2, PHLDA1, CRYAB, GPX3, SULT1C2, S100P, BEX1, AQP3, RGS5, AZGP1, HSPA6, HOPX, TCTA, GADD45A, GAB2, ADIRF, ADGRG2, EGR1, DEPP1, UCHL1, BTG1, IFIT3,
TSPAN8, DUSP5, DNAJA3, H2BC5, FOSL2, MALL, CALCA, GJA1, TENT5A, CRCT1, STAT6, H1-2, CYB5A, DYNLL1, TUBB2A, CDKN1A, GSTA1, RBMS1, AKR1C2, HMOX1, FNDC3B, MGLL, IFI27, MAP4K4, PELI1,
HSPA1A, CASP10, DNAJB1, CEACAM6, PON3, TAC1, UPP1, MX1, KLF6, TSC22D2, SPTBN1, DHRS2, RAI14, GTPBP2, PEG10, BAZ2A, GPC3, IFI44L, FMOD, TNIP1, SV2C, GAREM1, BMP2, ACSL1, PTP4A3,
FABP4, AKR1C1, ABHD4, PDGFD, TNFAIP6, HSPB1, CAV1, TARP, KLF2, ADM, PPP2CB, SLC2A1, NDRG1, H2AC6, CTSA, STK26, ZFP36, BHMT2, PLS3, GRN, AKR1C3, RBPMS, RHOB, IGF2R, TIPARP,
WASHC4, RNF128, PDZD2, CXCL10, CPM, EMP1, OLFML2A, PFKFB3, ZMIZ1, CHAC1, AMOTL2, ZNF395, CAV2, E2F2, GLRX, TGM1, SHC1, EPB41L3, PPP1R15A, NIT1, AKR1B10, KRT13, KLK10, ISG20, TMPRSS11E,
IRF1, KRT14, DDIT3, STK10, TWIST1, ACLY, TRIB3, PXDC1, CCN3, RABAC1, ADAM10, PMAIP1, CYP4B1, BAG3, TTC39A, APOLD1, CRIP1, SCEL, CXCL11, CLIC3, PJA1, STX4, RARRES2, P4HA2, RGS16,
LGALS3BP, NEAT1, SLC7A5, ELL2, INHBE, MVP, CEACAM1, MLLT11, SELENOP, HBP1, KRT16, FADS3, PELO, ADAMTS5, ACADVL, ALAS1, KDR, CLDN1, ITCH, PGAM1, SERPING1, SLIT2, ETS1, ADH1B, CCND2,
PLEKHM1, CDH5, PERP, ITGAM, NPC1, KHDRBS3, GABARAPL1, DAAM1, SYNPO, GBA1LP, COXFA4L2, HMGCS2, RTN4, ABCB1, LAMP1, JMJD6, TGM3, AFF4, CYP26B1, H2BC12, SLC2A3, AQP1, DPP4, ABLIM1, RAB5B,
TAX1BP1, NR4A1, SEMA6A, MAN2A1, IFIT2, RALBP1, C1orf116, SERPINB1, AGT, TUBB2B, KLK5, PBX3, TMBIM1, RRAD, GBP2, EMCN, FYN, JAK1, PRKD2, PPL, FRS2, LYPD3, NFKBIA, RAB21, DHDDS,
SOX11, TUBA4A, RNF19B, YIPF3, DNAJB2, MGRN1, DNAJB6, SUPV3L1, POLR2D, THBS4, H2BC9, MIR22HG, PCDH17, SNTB1, ENPP2, OASL, DDR2, SOWAHC, RNF10, ACTN4, MED13, AKAP12, CITED2, EDNRB, MAN1A1

Link: https://ncbi.nlm.nih.gov/gene/2259
